Acetohexamide_A-172
Homo sapiens, Harmonizome dataset Tahoe Therapeutics Tahoe 100M Perturbation Atlas

Acetohexamide perturbation in A-172 cell line (Tahoe Therapeutics)

Set type: drug perturbation
Association: gene-drug perturbation associations by differential expression of gene following drug perturbation
Measurement: gene expression by RNA-seq

Increased expression (100):
SPARC, GAPDH, ABCA1, MYADM, TRIO, NDRG1, FLNB, DST, CDH13, DCLK2, MYH9, UAP1, HDAC9, NCOR2, MT2A, EGFR, TIMP2, PTPN14, MAP1B, AKAP12, TPM3, MSN, POTEF, ASPH, MYOF,
P4HB, PALM2AKAP2, CENPF, CRIM1, PLOD2, KCNQ5, FOSL1, BHLHE40, PPFIBP1, SLC39A11, GBE1, HSP90AB1, RUNX1, RTN4, FLNA, DOCK5, TEAD1, CD44, TAGLN2, PFN1, ADAM9, RHOBTB3, ARFGEF3, SEPTIN9, CACNA2D3,
DEPP1, C1D, PBX3, VEGFA, PCBP2, GPRC5A, MNT, DSPP, ITGA2, IGF2BP2, NFE2L1, RND3, NOTCH2, COPA, ABL2, FNDC3B, LCOR, MIDEAS, AGAP1, LNPEP, VMP1, FAM107B, TAOK1, RALGAPA2, AXL,
LUC7L3, PFKP, SEPTIN7, ERBIN, ITGA5, DLG1, UBA6, SHB, PHLDA1, FN1, LIMCH1, SLC7A5, TLN1, TSC22D2, ZFP36L1, FNIP1, MEF2D, ASH1L, PPIA, HIVEP2, PTK2, UBE2H, ZNF292, CYTH3, ZNF148

Decreased expression (100):
- HSPA5 (heat shock protein family A (Hsp70) member 5)
- FBN1 (fibrillin 1)
- VIM (vimentin)
- COL3A1 (collagen type III alpha 1 chain)
- TMSB10 (thymosin beta 10)
- THBS2 (thrombospondin 2)
- COL1A2 (collagen type I alpha 2 chain)
- PTMA (prothymosin alpha)
- SOD2 (superoxide dismutase 2)
- P4HA2 (prolyl 4-hydroxylase subunit alpha 2)
- AHNAK (AHNAK nucleoprotein)
- HLA-B (major histocompatibility complex, class I, B)
- DIRAS3 (DIRAS family GTPase 3)
- TMSB4X (thymosin beta 4 X-linked)
- S100A10 (S100 calcium binding protein A10)
- CAVIN1 (caveolae associated protein 1)
- PRSS23 (serine protease 23)
- LOXL2 (lysyl oxidase like 2)
- SQSTM1 (sequestosome 1)
- TPT1 (tumor protein, translationally-controlled 1)
- NAP1L1 (nucleosome assembly protein 1 like 1)
- HLA-C (major histocompatibility complex, class I, C)
- SERPINE2 (serpin family E member 2)
- ANKRD10 (ankyrin repeat domain 10)
- CCND1 (cyclin D1)
- GPC6 (glypican 6)
- HLA-E (major histocompatibility complex, class I, E)
- RPS24 (ribosomal protein S24)
- IFI16 (interferon gamma inducible protein 16)
- ZBTB20 (zinc finger and BTB domain containing 20)
- ADAMTS6 (ADAM metallopeptidase with thrombospondin type 1 motif 6)
- RABGEF1 (RAB guanine nucleotide exchange factor 1)
- MDM2 (MDM2 proto-oncogene)
- PARP14 (poly(ADP-ribose) polymerase family member 14)
- MX2 (MX dynamin like GTPase 2)
- NUCKS1 (nuclear casein kinase and cyclin dependent kinase substrate 1)
- FRMD5 (FERM domain containing 5)
- KDM3A (lysine demethylase 3A)
- AUTS2 (activator of transcription and developmental regulator AUTS2)
- ACTG1 (actin gamma 1)
- FRMD4A (FERM domain containing 4A)
- YWHAE (tyrosine 3-monooxygenase/tryptophan 5-monooxygenase activation protein epsilon)
- SLC38A1 (solute carrier family 38 member 1)
- STAT1 (signal transducer and activator of transcription 1)
- DHRSX (dehydrogenase/reductase X-linked)
- TUBB4B (tubulin beta 4B class IVb)
- MEIS2 (Meis homeobox 2)
- SCD (stearoyl-CoA desaturase)
- IFITM1 (interferon induced transmembrane protein 1)
- SLC5A3 (solute carrier family 5 member 3)
- COL5A2 (collagen type V alpha 2 chain)
- RAB1A (RAB1A, member RAS oncogene family)
- S100A6 (S100 calcium binding protein A6)
- CTSB (cathepsin B)
- ATP13A3 (ATPase 13A3)
- ZC3HAV1 (zinc finger CCCH-type containing, antiviral 1)
- SERPINE1 (serpin family E member 1)
- TPST1 (tyrosylprotein sulfotransferase 1)
- ZNFX1 (zinc finger NFX1-type containing 1)
- KIFAP3 (kinesin associated protein 3)
- NUFIP2 (nuclear FMR1 interacting protein 2)
- SUCNR1 (succinate receptor 1)
- LMNA (lamin A/C)
- IFIT3 (interferon induced protein with tetratricopeptide repeats 3)
- RPL35A (ribosomal protein L35a)
- MON2 (MON2 regulator of endosome-to-Golgi trafficking)
- YWHAB (tyrosine 3-monooxygenase/tryptophan 5-monooxygenase activation protein beta)
- S100A4 (S100 calcium binding protein A4)
- IGFBP3 (insulin like growth factor binding protein 3)
- LDHA (lactate dehydrogenase A)
- IGF2R (insulin like growth factor 2 receptor)
- WTAP (WT1 associated protein)
- DDX5 (DEAD-box helicase 5)
- RIGI (RNA sensor RIG-I)
- GASK1B (golgi associated kinase 1B)
- CALM1 (calmodulin 1)
- SPAG9 (sperm associated antigen 9)
- GNAS (GNAS complex locus)
- ARL15 (ARF like GTPase 15)
- ARL6IP1 (ARL6 interacting reticulophagy regulator 1)
- TM4SF1 (transmembrane 4 L six family member 1)
- DPYSL3 (dihydropyrimidinase like 3)
- MYL12B (myosin light chain 12B)
- ARF1 (ARF GTPase 1)
- CD63 (CD63 molecule)
- INSIG1 (insulin induced gene 1)
- SH3KBP1 (SH3 domain containing kinase binding protein 1)
- H3-3B (H3.3 histone B)
- MYL12A (myosin light chain 12A)
- AHNAK2 (AHNAK nucleoprotein 2)
- NT5C2 (5'-nucleotidase, cytosolic II)
- COL4A2 (collagen type IV alpha 2 chain)
- BTG1 (BTG anti-proliferation factor 1)
- LRRC49 (leucine rich repeat containing 49)
- RAD21 (RAD21 cohesin complex component)
- KLF6 (KLF transcription factor 6)
- PRRX1 (paired related homeobox 1)
- B2M (beta-2-microglobulin)
- TMOD1 (tropomodulin 1)
- RRM2 (ribonucleotide reductase regulatory subunit M2)
